Organism: Homo sapiens
Source: Enrichr library LINCS L1000 Chem Pert
Set type: genes differentially expressed after treatment with a drug or compound
Resource: https://clue.io/

Up-regulated or higher (106):
- ABHD2 (abhydrolase domain containing 2, acylglycerol lipase)
- ACTG1 (actin gamma 1)
- ADAM10 (ADAM metallopeptidase domain 10)
- ADCY2 (adenylate cyclase 2)
- ADH5 (alcohol dehydrogenase 5 (class III), chi polypeptide)
- AKR1C2 (aldo-keto reductase family 1 member C2)
- AMACR (alpha-methylacyl-CoA racemase)
- AMDHD2 (amidohydrolase domain containing 2)
- APBB2 (amyloid beta precursor protein binding family B member 2)
- APMAP (adipocyte plasma membrane associated protein)
- APOE (apolipoprotein E)
- ARID5B (AT-rich interaction domain 5B)
- ASRGL1 (asparaginase and isoaspartyl peptidase 1)
- ATP2B1 (ATPase plasma membrane Ca2+ transporting 1)
- B9D2 (B9 domain containing 2)
- BAG4 (BAG cochaperone 4)
- BCAT2 (branched chain amino acid transaminase 2)
- BHLHE40 (basic helix-loop-helix family member e40)
- BIRC3 (baculoviral IAP repeat containing 3)
- C2CD5 (C2 calcium dependent domain containing 5)
- C5 (complement C5)
- CACNG5 (calcium voltage-gated channel auxiliary subunit gamma 5)
- CAV2 (caveolin 2)
- CBLL1 (Cbl proto-oncogene like 1)
- CCL17 (C-C motif chemokine ligand 17)
- CCL25 (C-C motif chemokine ligand 25)
- CCL5 (C-C motif chemokine ligand 5)
- CCR9 (C-C motif chemokine receptor 9)
- CD40 (CD40 molecule)
- CDHR1 (cadherin related family member 1)
- CEP76 (centrosomal protein 76)
- CEP83 (centrosomal protein 83)
- CLCNKB (chloride voltage-gated channel Kb)
- COL8A2 (collagen type VIII alpha 2 chain)
- CPA4 (carboxypeptidase A4)
- CPD (carboxypeptidase D)
- CRIM1 (cysteine rich transmembrane BMP regulator 1)
- CROCC (ciliary rootlet coiled-coil, rootletin)
- CRTC3 (CREB regulated transcription coactivator 3)
- CRY2 (cryptochrome circadian regulator 2)
- CTRB2 (chymotrypsinogen B2)
- CYP2J2 (cytochrome P450 family 2 subfamily J member 2)
- CYP2W1 (cytochrome P450 family 2 subfamily W member 1)
- DCAF10 (DDB1 and CUL4 associated factor 10)
- DDX18 (DEAD-box helicase 18)
- DDX23 (DEAD-box helicase 23)
- DLGAP4 (DLG associated protein 4)
- DNAH9 (dynein axonemal heavy chain 9)
- DNMT3L (DNA methyltransferase 3 like)
- DPT (dermatopontin)
- DTL (denticleless E3 ubiquitin protein ligase adapter)
- DYNC2LI1 (dynein cytoplasmic 2 light intermediate chain 1)
- EHMT1 (euchromatic histone lysine methyltransferase 1)
- EPN2 (epsin 2)
- ERLIN1 (ER lipid raft associated 1)
- ERMP1 (endoplasmic reticulum metallopeptidase 1)
- FAM149B1 (family with sequence similarity 149 member B1)
- FAM153A (family with sequence similarity 153 member A)
- FAM50A (family with sequence similarity 50 member A)
- FBXL12 (F-box and leucine rich repeat protein 12)
- FERRY3 (FERRY endosomal RAB5 effector complex subunit 3)
- GAPDH (glyceraldehyde-3-phosphate dehydrogenase)
- GAR1 (GAR1 ribonucleoprotein)
- GDI2 (GDP dissociation inhibitor 2)
- GREM2 (gremlin 2, DAN family BMP antagonist)
- GRID2 (glutamate ionotropic receptor delta type subunit 2)
- HCRTR2 (hypocretin receptor 2)
- HDAC1 (histone deacetylase 1)
- HLA-DRA (major histocompatibility complex, class II, DR alpha)
- HSD17B11 (hydroxysteroid 17-beta dehydrogenase 11)
- IL16 (interleukin 16)
- INVS (inversin)
- ITSN2 (intersectin 2)
- JUN (Jun proto-oncogene, AP-1 transcription factor subunit)
- MAIP1 (matrix AAA peptidase interacting protein 1)
- MAPKBP1 (mitogen-activated protein kinase binding protein 1)
- NAXD (NAD(P)HX dehydratase)
- NCKAP1 (NCK associated protein 1)
- POLE2 (DNA polymerase epsilon 2, accessory subunit)
- PRKAG2 (protein kinase AMP-activated non-catalytic subunit gamma 2)
- PROS1 (protein S)
- PTK2B (protein tyrosine kinase 2 beta)
- PTPN22 (protein tyrosine phosphatase non-receptor type 22)
- RBM15B (RNA binding motif protein 15B)
- RNF34 (ring finger protein 34)
- RRP8 (ribosomal RNA processing 8)
- SLC25A13 (solute carrier family 25 member 13)
- SLC27A3 (solute carrier family 27 member 3)
- SMC1A (structural maintenance of chromosomes 1A)
- SNCA (synuclein alpha)
- SSBP2 (single stranded DNA binding protein 2)
- STK10 (serine/threonine kinase 10)
- STX1A (syntaxin 1A)
- STXBP2 (syntaxin binding protein 2)
- SYNGR3 (synaptogyrin 3)
- TMEM106C (transmembrane protein 106C)
- TMEM230 (transmembrane protein 230)
- TRIM13 (tripartite motif containing 13)
- UBQLN2 (ubiquilin 2)
- URI1 (URI1 prefoldin like chaperone)
- USP14 (ubiquitin specific peptidase 14)
- VWA7 (von Willebrand factor A domain containing 7)
- ZNF839 (zinc finger protein 839)
- ZP2 (zona pellucida glycoprotein 2)
- ZPBP (zona pellucida binding protein)
- ZRSR2 (zinc finger CCCH-type, RNA binding motif and serine/arginine rich 2)

Down-regulated or lower (93):
ACTA1 ACTB ADAM5 ADCY1 ADGRA2 AHCYL2 ALDOA AMD1 AMH ANKHD1 ANKLE2 ANKRD12 ANXA3 ARL1 ARSD ASGR2 ATP6V0A1 ATP6V1D ATP8B4 BABAM2 BBS9 BCAR3 BCL2 BCL6 CACNG1
CACNG2 CAPNS1 CAPRIN1 CASP10 CCND2 CCT5 CD6 CDC123 CDC14A CDC16 CDC27 CENPA CES3 CLDN11 CNOT4 COL4A6 COL5A1 CR2 CXCL2 DBN1 DCAKD DDX27 DEGS1 DLX4 DUSP3
DYNC1H1 DYNLL1 EED FBXW4P1 FLJ11292 FMO5 FOLH1 FXYD3 GAS7 GFI1B GNAS GNB3 GPX7 GUCY1A2 HPCA IKBKE ITIH3 JMJD6 KEAP1 LAGE3 MYL9 OXCT1 PAFAH1B3 PHGDH PMS2P5
PPP1R14B PTMA PTPRC PTPRF RABGAP1L RPA1 RREB1 SACK1E SATB1 SIKE1 SRPK1 SRPRB STAT5B TGFBR2 TIMM17B TRAM2 UBE2A ZC2HC1C

Set: CPC012 MCF7 24H-BRD-K61776140-10.0
